Gene set: Vitamin K4_AN3 CA
Species: Homo sapiens
Database: Harmonizome dataset Tahoe Therapeutics Tahoe 100M Perturbation Atlas
Description: Vitamin K4 perturbation in AN3 CA cell line (Tahoe Therapeutics)
Set type: drug perturbation
Association: gene-drug perturbation associations by differential expression of gene following drug perturbation
Measurement: gene expression by RNA-seq

Increased expression (100):
MEST VEGFA ZNF292 MED13L ZFAND3 HSP90AB1 HNRNPA1 EIF3A TMSB4X KMT2C QKI RNF145 SMC3 KDM6A SSBP2 SREK1 ZEB1 OGA RBM33 DBN1 MEF2A HNRNPM RBM25 PTK2 MKLN1
PRELID2 ZNF608 MTF2 SFPQ TRIP12 ZFAND6 PNN ANP32B ANKRD17 ZNF148 PDE4D CDK8 ITGAV XPO1 HNRNPA2B1 SMC1A KIF11 DENND5A NEK7 ARID1B NUP58 TM9SF3 INPP4B ACTR3 TNKS
APLP2 EPB41L2 TBL1XR1 RBM5 DLG5 DDX46 SYNCRIP UBP1 PICALM TPM3 BMPR1A PCBP2 CRY1 EIF4G1 TIAL1 CHD9 HIVEP2 STK4 DIP2B TOP2A YWHAQ FAM133B HIF1A DIP2C NRDC
CENPF LSM14A ELF2 ARHGEF12 RFX7 MEMO1 MARCHF5 PHIP PRRC2C PIK3R1 GOLPH3 PHF3 ACSL3 SOX6 FNBP1L PDGFC DHX9 NUDT21 ANO6 MICAL3 PDZD8 SIK3 YES1 BCOR ZNF654

Decreased expression (100):
CADM2, GAPDH, PTMA, VIM, PRKG1, ACTG1, HMGA2, SCD, TMSB10, HSP90B1, IMMP2L, HSPA5, TPT1, ZBTB20, RPS23, RPS24, FNDC3B, DLG1, RPS8, FTL, TPK1, RPL37A, MSRB3, RPL34, RPL35A,
PGK1, NDRG1, HNRNPU, FBXO11, RPLP2, WSB1, MGP, ANKHD1, RPL12, CANX, HSP90AA1, TRIO, EIF1, PKM, TUBB, TTC3, ENO1, PLOD2, RPS27A, CDK6, SERPINE1, COL1A2, LPP, RPL36, RRBP1,
RPS29, GBE1, EXOC4, ASPH, ASAP1, KPNB1, MT2A, ZFP36L1, CUX1, LRRFIP1, PABPC1, SEPTIN11, HLA-B, TAS2R14, IER3, RPL26, RABGEF1, COTL1, RPS13, SUPT3H, HERC4, MTHFD1L, RPL38, RHOBTB3, ATXN2,
MAP1B, EFNA5, THSD4, AP2B1, HMGA1, MMP16, RPL7, NAP1L1, LOC112694756, SRRM2, NUCKS1, ARL6IP1, CDH13, PITPNC1, RPS16, CALU, TRMT11, RPL11, RPLP0, ITGB1, EIF4A1, RPL27A, ANXA2, FGFR1, RERE
